Set: Flumatinib (mesylate)_AsPC-1
Species: Homo sapiens
Database: Harmonizome dataset Tahoe Therapeutics Tahoe 100M Perturbation Atlas
Description: Flumatinib (mesylate) perturbation in AsPC-1 cell line (Tahoe Therapeutics)
Set type: drug perturbation
Association: gene-drug perturbation associations by differential expression of gene following drug perturbation
Measurement: gene expression by RNA-seq

Increased expression (100):
FLNB BAIAP2L1 MYH9 PLEC LAMB3 MBOAT2 ERRFI1 ITGA6 SPTBN1 MAP4K4 GRB10 ITGB1 UBA6 ITPRID2 ESYT2 LAMC2 PGK1 FAM13A MUC17 HSPA8 DSPP SMURF1 SLC2A1 FGD6 KCNK1
ATP13A3 CAPRIN2 ITPR3 FMNL2 RPS2 COL17A1 YWHAZ SLK FA2H DPY19L1 PPP1R15A KIRREL1 SET PRAG1 VEZT CEACAM1 APBB2 GBE1 VCAN CDH17 HNRNPA1 EFNA5 NDRG1 TRIO NCKAP1
PTPN12 ARPC1B PTPRJ NIBAN2 RALB CTNND1 BNIP3L B4GALT5 RPS12 HPCAL1 ARHGEF2 SEMA4B TNIP1 SPATS2L BZW1 PLEK2 XPO1 FAM107B KTN1 CHST11 MXI1 PLAUR PRELID2 NUP58 RPL3
FERMT1 SLTM AFDN RPL4 TM9SF2 CCNY OSBPL3 FNBP1L ERO1A HSP90AB1 MKI67 HDGF APP MPRIP ASAP2 DCBLD2 GPCPD1 NAP1L1 ARGLU1 ATP2B4 CDCP1 SERPINB1 SRRM2 RNF149 ATG16L1

Decreased expression (100):
GAPDH, UBC, TMSB10, POTEF, TXNRD1, IGFBP3, RABGEF1, S100A10, FTH1, CD55, HMGA1, EGR1, PABPC1, TAX1BP1, HERC4, GREB1L, TM4SF1, LMTK2, FBXO11, TPT1, LY6E, SQSTM1, RAB1A, AKAP9, ARF4,
EGFR, ZSWIM6, ANXA2, RASAL2, TAOK3, RHOA, EIF1, ABL2, ASH1L, FTL, AHNAK, SLC38A2, ARIH1, STAU1, RPL8, PTMA, CALU, PTPRR, GCC2, UBE2H, RAB7A, UBE2R2, EPS8, BLZF1, MAP1LC3B,
TXNIP, OXSR1, CDK13, EZR, RPS21, LOC112694756, PPDPF, GULP1, LMO7, NOP58, FUS, VIM, ZBTB20, RBM39, FOS, DSG2, GOLGB1, ANKHD1, HDLBP, PMM2, RPS13, ROCK2, CYSTM1, GFPT1, VMP1,
BRAF, PCBP2, POLR2A, GNB1, RPS27A, SEC31A, AP3S1, HSPA5, WASF2, ATG12, MON2, CD2AP, FOSB, NFE2L2, TJP1, RPLP1, EMP1, PDLIM5, ZCCHC7, S100A6, CHCHD2, SIK3, PERP, RAB5A, TMEM263
